Gene list: LJP005 MDAMB231 3H-PD-0325901-1.11
Species: Homo sapiens
Database: Enrichr library LINCS L1000 Chem Pert
Set type: genes differentially expressed after treatment with a drug or compound
Resource: https://clue.io/

Up-regulated or higher (24):
ASMTL, ASNS, CLNS1A, DDX3Y, EIF1AY, ENPP2, HERC6, HLA-DQA1, ID1, IFI6, ISG15, ITM2C, KDM5D, LGALS8, LITAF, MX1, NEFH, NEFL, NLRP2, NUPR1, PAK1, PIK3C2B, RPS4Y1, SCYL3

Down-regulated or lower (54):
ADRB2, AREG, ARHGAP29, ARHGDIB, ASPH, AZGP1, CCND1, CD36, DNAJA3, DUSP4, DUSP5, DUSP6, E2F2, EGR3, EMP1, EREG, FABP4, FABP5, FN1, FOSL1, HBB, HMGA2, IER3, IGF2BP3, IGFBP7,
IRS2, ITGA6, LHFPL6, MAFF, MALL, MYC, NT5E, PFKFB3, PHLDA1, PHLDA2, PLAT, PLAU, PLIN2, PRSS3, PTX3, QPCT, SDC4, SFRP1, SLC38A1, SLC43A3, SOX9, SPRY2, STX1A, TF, TM4SF1,
UGT2B28, VCAN, VCL, ZDHHC6
